# Fumaric acid_hTERT-HPNE

Organism: Homo sapiens
Source: Harmonizome dataset Tahoe Therapeutics Tahoe 100M Perturbation Atlas
Set type: drug perturbation
Association: gene-drug perturbation associations by differential expression of gene following drug perturbation
Measurement: gene expression by RNA-seq

Fumaric acid perturbation in hTERT-HPNE cell line (Tahoe Therapeutics)

Increased expression (100):
- MYH9 (myosin heavy chain 9)
- VIM (vimentin)
- NDRG1 (N-myc downstream regulated 1)
- COL6A3 (collagen type VI alpha 3 chain)
- SERPINE1 (serpin family E member 1)
- TRIO (trio Rho guanine nucleotide exchange factor)
- STC1 (stanniocalcin 1)
- FAM13A (family with sequence similarity 13 member A)
- HLA-B (major histocompatibility complex, class I, B)
- GBE1 (1,4-alpha-glucan branching enzyme 1)
- EEF2 (eukaryotic translation elongation factor 2)
- ADM (adrenomedullin)
- SPARC (secreted protein acidic and cysteine rich)
- KCNMA1 (potassium calcium-activated channel subfamily M alpha 1)
- MMAB (metabolism of cobalamin associated B)
- P4HB (prolyl 4-hydroxylase subunit beta)
- B2M (beta-2-microglobulin)
- VEGFA (vascular endothelial growth factor A)
- TMSB10 (thymosin beta 10)
- NAV2 (neuron navigator 2)
- SOD2 (superoxide dismutase 2)
- DST (dystonin)
- MDM2 (MDM2 proto-oncogene)
- RPL3 (ribosomal protein L3)
- GOLGA4 (golgin A4)
- HIVEP2 (HIVEP zinc finger 2)
- LOC112694756 (uncharaterized LOC112694756)
- MSN (moesin)
- COL6A1 (collagen type VI alpha 1 chain)
- TMSB4X (thymosin beta 4 X-linked)
- HLA-A (major histocompatibility complex, class I, A)
- TNS1 (tensin 1)
- HNRNPA1 (heterogeneous nuclear ribonucleoprotein A1)
- BHLHE40 (basic helix-loop-helix family member e40)
- NBAS (NBAS subunit of NRZ tethering complex)
- CALU (calumenin)
- ARHGAP21 (Rho GTPase activating protein 21)
- NFKBIZ (NFKB inhibitor zeta)
- MMP12 (matrix metallopeptidase 12)
- BNIP3L (BCL2 interacting protein 3 like)
- MYO10 (myosin X)
- PCBP2 (poly(rC) binding protein 2)
- SRRM2 (serine/arginine repetitive matrix 2)
- YBX1 (Y-box binding protein 1)
- AMPD3 (adenosine monophosphate deaminase 3)
- SLC2A3 (solute carrier family 2 member 3)
- SIPA1L3 (signal induced proliferation associated 1 like 3)
- ASAP1 (ArfGAP with SH3 domain, ankyrin repeat and PH domain 1)
- CALR (calreticulin)
- CD59 (CD59 molecule (CD59 blood group))
- FLNA (filamin A)
- NAV1 (neuron navigator 1)
- ZNF292 (zinc finger protein 292)
- TNIP1 (TNFAIP3 interacting protein 1)
- JARID2 (jumonji and AT-rich interaction domain containing 2)
- COL6A2 (collagen type VI alpha 2 chain)
- SPAG9 (sperm associated antigen 9)
- ETS1 (ETS proto-oncogene 1, transcription factor)
- FOSL1 (FOS like 1, AP-1 transcription factor subunit)
- ENO1 (enolase 1)
- HSP90AB1 (heat shock protein 90 alpha family class B member 1)
- PABPC1 (poly(A) binding protein cytoplasmic 1)
- SEPTIN9 (septin 9)
- PLOD2 (procollagen-lysine,2-oxoglutarate 5-dioxygenase 2)
- MT2A (metallothionein 2A)
- P4HA1 (prolyl 4-hydroxylase subunit alpha 1)
- RBPJ (recombination signal binding protein for immunoglobulin kappa J region)
- SLC2A1 (solute carrier family 2 member 1)
- AXL (AXL receptor tyrosine kinase)
- EEF1A1 (eukaryotic translation elongation factor 1 alpha 1)
- SETD5 (SET domain containing 5)
- INSIG1 (insulin induced gene 1)
- ADAM9 (ADAM metallopeptidase domain 9)
- SF3B1 (splicing factor 3b subunit 1)
- ITPR1 (inositol 1,4,5-trisphosphate receptor type 1)
- REV3L (REV3 like, DNA directed polymerase zeta catalytic subunit)
- COPA (coat protein complex I subunit alpha)
- ACBD3 (acyl-CoA binding domain containing 3)
- YBX3 (Y-box binding protein 3)
- ATP13A3 (ATPase 13A3)
- ABCA1 (ATP binding cassette subfamily A member 1)
- HIPK2 (homeodomain interacting protein kinase 2)
- ESYT2 (extended synaptotagmin 2)
- NUP58 (nucleoporin 58)
- PRRC2C (proline rich coiled-coil 2C)
- LGALS1 (galectin 1)
- FMNL2 (formin like 2)
- EEF1G (eukaryotic translation elongation factor 1 gamma)
- FNIP1 (folliculin interacting protein 1)
- DDIT4 (DNA damage inducible transcript 4)
- AGAP1 (ArfGAP with GTPase domain, ankyrin repeat and PH domain 1)
- DIP2C (DIP2 acetate--CoA ligase C (putative))
- NUMA1 (nuclear mitotic apparatus protein 1)
- MEIS1 (Meis homeobox 1)
- STC2 (stanniocalcin 2)
- EIF1 (eukaryotic translation initiation factor 1)
- CDK19 (cyclin dependent kinase 19)
- STAT3 (signal transducer and activator of transcription 3)
- PRELID2 (PRELI domain containing 2)
- CAMTA1 (calmodulin binding transcription activator 1)

Decreased expression (100):
- GAPDH (glyceraldehyde-3-phosphate dehydrogenase)
- COL1A1 (collagen type I alpha 1 chain)
- FN1 (fibronectin 1)
- INHBA (inhibin subunit beta A)
- EMP1 (epithelial membrane protein 1)
- HSPA5 (heat shock protein family A (Hsp70) member 5)
- VCL (vinculin)
- PDE3A (phosphodiesterase 3A)
- CD44 (CD44 molecule (IN blood group))
- EXT1 (exostosin glycosyltransferase 1)
- RAI14 (retinoic acid induced 14)
- AHNAK (AHNAK nucleoprotein)
- DCBLD2 (discoidin, CUB and LCCL domain containing 2)
- ASPH (aspartate beta-hydroxylase)
- TFPI (tissue factor pathway inhibitor)
- ITGA2 (integrin subunit alpha 2)
- LOX (lysyl oxidase)
- EGFR (epidermal growth factor receptor)
- COL5A3 (collagen type V alpha 3 chain)
- COL4A2 (collagen type IV alpha 2 chain)
- ZEB1 (zinc finger E-box binding homeobox 1)
- ADGRB3 (adhesion G protein-coupled receptor B3)
- CCND1 (cyclin D1)
- AKAP12 (A-kinase anchoring protein 12)
- FNDC3A (fibronectin type III domain containing 3A)
- NALF1 (NALCN channel auxiliary factor 1)
- FRMD4A (FERM domain containing 4A)
- ARHGAP24 (Rho GTPase activating protein 24)
- CAVIN1 (caveolae associated protein 1)
- ZSWIM6 (zinc finger SWIM-type containing 6)
- TPT1 (tumor protein, translationally-controlled 1)
- RFX8 (regulatory factor X8)
- LIMS1 (LIM zinc finger domain containing 1)
- SASH1 (SAM and SH3 domain containing 1)
- CCDC102B (coiled-coil domain containing 102B)
- OSMR (oncostatin M receptor)
- HMGA2 (high mobility group AT-hook 2)
- PALM2AKAP2 (PALM2 and AKAP2 fusion)
- TM4SF1 (transmembrane 4 L six family member 1)
- EIF4G3 (eukaryotic translation initiation factor 4 gamma 3)
- DIAPH2 (diaphanous related formin 2)
- STARD13 (StAR related lipid transfer domain containing 13)
- LAMC1 (laminin subunit gamma 1)
- COL3A1 (collagen type III alpha 1 chain)
- ANKRD28 (ankyrin repeat domain 28)
- MTAP (methylthioadenosine phosphorylase)
- WNT2B (Wnt family member 2B)
- ADAMTS12 (ADAM metallopeptidase with thrombospondin type 1 motif 12)
- BPTF (bromodomain PHD finger transcription factor)
- SMURF2 (SMAD specific E3 ubiquitin protein ligase 2)
- ADAMTS6 (ADAM metallopeptidase with thrombospondin type 1 motif 6)
- SPRED2 (sprouty related EVH1 domain containing 2)
- IER3 (immediate early response 3)
- MAP4 (microtubule associated protein 4)
- GLG1 (golgi glycoprotein 1)
- NABP1 (nucleic acid binding protein 1)
- LMAN1 (lectin, mannose binding 1)
- MBD5 (methyl-CpG binding domain protein 5)
- JAK1 (Janus kinase 1)
- JMJD1C (jumonji domain containing 1C)
- SLIT2 (slit guidance ligand 2)
- ZBTB20 (zinc finger and BTB domain containing 20)
- NF1 (neurofibromin 1)
- IGFBP7 (insulin like growth factor binding protein 7)
- H1-0 (H1.0 linker histone)
- ZNF804A (zinc finger protein 804A)
- GCC2 (GRIP and coiled-coil domain containing 2)
- TCF12 (transcription factor 12)
- PAMR1 (peptidase domain containing associated with muscle regeneration 1)
- SH3KBP1 (SH3 domain containing kinase binding protein 1)
- FTL (ferritin light chain)
- PLPP3 (phospholipid phosphatase 3)
- IGF2 (insulin like growth factor 2)
- CPA6 (carboxypeptidase A6)
- GNB1 (G protein subunit beta 1)
- PAPPA (pappalysin 1)
- EHBP1 (EH domain binding protein 1)
- PDE4D (phosphodiesterase 4D)
- SPRED1 (sprouty related EVH1 domain containing 1)
- STXBP5 (syntaxin binding protein 5)
- PARVA (parvin alpha)
- HS3ST3A1 (heparan sulfate-glucosamine 3-sulfotransferase 3A1)
- CD55 (CD55 molecule (Cromer blood group))
- ARHGAP26 (Rho GTPase activating protein 26)
- PDLIM5 (PDZ and LIM domain 5)
- FBXL17 (F-box and leucine rich repeat protein 17)
- ZMYND8 (zinc finger MYND-type containing 8)
- GRIK5 (glutamate ionotropic receptor kainate type subunit 5)
- PTPRK (protein tyrosine phosphatase receptor type K)
- UACA (uveal autoantigen with coiled-coil domains and ankyrin repeats)
- THBS2 (thrombospondin 2)
- NOTCH3 (notch receptor 3)
- LOXL2 (lysyl oxidase like 2)
- DLC1 (DLC1 Rho GTPase activating protein)
- GREM1 (gremlin 1, DAN family BMP antagonist)
- NRP1 (neuropilin 1)
- SLC38A2 (solute carrier family 38 member 2)
- ITPRIPL2 (ITPRIP like 2)
- SPRY4 (sprouty RTK signaling antagonist 4)
- RPS6KA3 (ribosomal protein S6 kinase A3)
